Organism: Homo sapiens
Source: Enrichr library L1000 Kinase and GPCR Perturbations
Set type: genes differentially expressed after knockdown, knockout, mutation or overexpression of the named gene
Resource: https://clue.io/

Up-regulated or higher (300):
SHANK2, MARK2, RPL18, TAOK2, OR7A17, REV1, OR12D2, ZNF471, PSKH1, FN3K, PRMT8, MPP2, ZBTB22, GRIN1, SLC6A2, CNGB1, RIMS2, ZNF529, IPO8, RPL37, TRAV8-3, QPCTL, FCHSD2, POLR2A, GPR31,
FOXL1, RLBP1, OTOF, ITGB3, PDE1B, ADGRF1, MTNAP1, TONSL, GPR45, DCAF7, SMAD6, APBB3, MKRN3, TRMT2A, WNT10B, PCDH1, DPF1, MAU2, MAGEL2, PLEKHH3, VPS53, SLC4A5, HS2ST1, ELAC2, LFNG,
DOC2B, RHPN1-AS1, ZNF586, KRTAP4-7, EFCAB6, DOK3, KLF8, EPO, NEURL1, PFN1, LINC00588, PCDHGA11, ALK, CCDC82, LAMA1, CPLANE2, PCDHB1, NPAT, CCDC134, CCT8L2, XRCC1, CTAGE11P, ECE1, RAPSN, PNPLA2,
MDM2, EXOC7, MINK1, OR2J2, DRD2, LILRB5, FER1L4, KNL1, DLGAP1, KRT19P2, MCOLN1, PAX4, SUPT7L, CNOT3, AKIP1, JAK3, TAF6L, MGAT3, ZSCAN26, MC1R, MYCT1, GNAT1, OTUB1, RB1, PCDHGB6,
NUDT7, TMEM63A, VAX2, GRIK5, SRSF11, ZMYM4, SCCPDH, DCAF15, HRK, CRYBA4, H4C13, PDHA1, BUB1, TLX1, TECTA, SSH3, CCDC71, RPL10, MSH3, POU6F1, LOC646934, SH3TC2, GABARAPL3, ZNF839, TBCD,
GIPR, GPR137, HAND2, KRT32, DNAH2, PRO2012, MED14, PCDHB8, MSI1, ADAM18, EXOC5, VAC14, PRICKLE3, RARS2, DUSP21, ZNF419, CELF3, WIZ, HECTD3, IGHMBP2, AMELY, GOLGA2P5, CHMP6, RHO, GPR173,
LOC284244, SAA3P, ZC4H2, CEACAM3, PSD, MROH9, ROM1, ZC3H14, PIK3R2, GDNF, HFE, DPF2, FAM106A, SCARB1, L3MBTL1, OSBPL10, CYP2B6, SCIN, TEP1, MIR600HG, ACE, LINC03124, LRRC37BP1, VIM, ARHGAP6,
B3GAT1, NEU2, ZNF613, PLCH2, RTEL1, RFX1, ARHGAP33, CLDN14, FOXP3, HRH3, MAPK8IP2, NR5A1, CEACAM6, ZNF671, TUBGCP4, CEBPZ, KIDINS220, KLF17P1, RASAL2, TRIM3, WDR45, C14ORF56, SP1, QRSL1, EHMT2,
SMIM8, JPH2, ARL4D, ZFR2, YTHDC2, ABCB9, PCDH11Y, ZNF205-AS1, CLDN6, TRMT1, SRCAP, AOC4P, LINC01558, KCNG1, RFXAP, FABP2, HGC6.3, ACKR5, PPFIA3, MAPRE3, IKBKB, TAS2R14, H4C2, CDK13, PCDHA2,
PDE6D, KCTD17, PPARD, USP6NL, GRM8, H2AC15, LINC02249, MYL10, SLC38A7, ZNF444, FAM204A, CRX, ARVCF, USP7, RND3, QTMAN, SP3P, ADAM20, SLC13A2, MYF5, CFAP70, HTR7, ZNF639, C5AR2, MTNR1B,
KDM8, SMO, KRT83, PDIA2, KLHL22, MED25, COX7C, OR7C1, DYRK1B, SCGB2A1, IFNA6, IGLV6-57, ZSCAN12, ZBP1, GJA9, BOK, AGGF1, IL1A, HPCA, CT62, FOXC2, GNL3L, PCDHA10, TGFA, ZNF74,
CYB561, LIPE, LOC100287483, ZCCHC14, ATAT1, NKAIN1, HYDIN, NPHP1, THRA, SDK2, RRN3P1, FARP2, OR2B6, WRNIP1, IFNA10, NAA40, TACO1, ZNF771, TAF7L, TCL6, HOXD9, ANKS1B, ENGASE, MAML3, SUPT20H

Down-regulated or lower (300):
GPATCH3, TIAL1, RPL39, LLGL1, TMEM161A, SIRT6, IL23A, PLAC1, CCT8, CEP250, TRAPPC9, HNF4A, PEAK1, BPNT2, MINAR1, PTTG1IP, MRTFA, LMCD1, SEC24B, PPP1R2C, LILRP2, USP22, DGCR11, RNF40, POU3F4,
DNAJB12, NPRL3, SSTR1, SLC12A4, RPN1, SEMA4G, LDLR, UTY, PRSS1, RNF31, PDZD7, TAGLN, DRICH1, SBF1, PLEKHM2, ATP8B2, RHEB, GUCA1B, DCAF1, PPRC1, WDR4, LSAMP, KIR2DS1, INTS1, GTF2E2,
RAB2A, ATP6V0A2, PICALM, KAT8, CASR, MTSS2, DHX30, ATP2C1, GOSR2, ATG101, DGUOK, DUX4L8, RPL5, TPM1, KCNQ3, GNA12, CREBZF, DPY19L1, SLC38A12, MTMR3, SPECC1L, ZNF197, PLA2G3, ARPP19, VPS26C,
ZNRF4, MYO19, CD6, CDKL2, LIMK1, PRRG3, PEX11A, KSR1, SYDE1, ABCC8, KCNA4, GNRH2, EPB41L2, BTBD7, PKNOX2, OTUD7B, OR6A2, FAAP24, GTF3C5, LMAN1L, GPR75, MTHFR, JMJD4, EXOG, MLN,
LINC00312, ONECUT2, QRICH1, DDAH1, SLC39A9, IL12RB1, FANCC, RORA, PKD2L2, CRIP1, AHCTF1, PIK3C3, TYMS, CHPF2, EXOSC7, FGF22, ELL2, ZNF460, KCNH1, CEMIP2, OR2S2, STX12, PRDM2, DENND4B, OCLM,
KCNE2, INTS15, ST7L, PSPN, LOXL3, NECTIN1, TCF20, KIR3DL3, CYP2A7P1, TSPY1, TRAIP, TSSC4, CCN1, RPL3, SMURF1, SLC19A1, WIPI2, RPSA, CATSPERG, UBE2D4, ZNF335, ANGPT4, UCP3, DHX35, PRDX6,
PLEKHM1, OR7A5, MUL1, CKS1B, MAFK, TBC1D22A, PCMT1, CST8, RUNX1, AHI1, ELOVL5, SOCS3, CEMP1, TAAR5, NECAB3, RUSC2, SOAT2, NCLN, LUZP1, ABCC2, CLN8, CIITA, KLHL18, HBS1L, SLC25A20,
SETD4, EIF2D, SRSF10, MVK, GCNT4, BRD1, VAPB, H4C6, HTR1A, ASXL1, IDI2-AS1, SETD2, IRS4, YLPM1, CPN1, NCR1, POFUT2, XRCC6, KIR3DX1, SENP5, WDR1, TAL1, CNOT9, MBL1P, LOC100130331,
CACNG5, ADCY10, H2AX, PSORS1C2, KRT9, SPIDR, SGCD, KLHL11, TMEM115, DST, YIPF1, TFDP3, BTD, TIMP1, KRT8P12, KCNK13, SLC66A1, E2F6, ZSCAN5A, GTPBP1, MYRF, RUNX2, XYLB, RASSF1, POLR2L,
GABRR2, MEF2D, GABRB2, PRCC, ATXN7L1, LAT2, BIRC5, RPS6, B4GALT7, ANTXR1, BAG3, GTF3C1, GPR107, CSRP1, POLR3F, OPRM1, ZNF484, FAM215A, H2AP, MAP3K13, AUNIP, PSMD1, KCNMB4, FLJ13224, SRF,
CLCN6, MRPS14, TMCO1, ODR4, BARX2, ACKR2, STXBP6, PLA2G2E, FGF6, TINF2, AGFG2, MYC, KIF1C, TPI1, KLF15, CRYBB2, SCUBE3, MEPE, ERC2-IT1, HIVEP3, MTMR8, RCAN3, SMG6, OXT, NR2C1,
TLX3, NF2, SULT4A1, COL1A1, ATP10A, ATP8A2, CACNB1, BMP10, PPIL6, TMEM222, GORASP1, CLSTN1, SLC25A44, ZNF132, PGK1, PLAA, RNF122, ZSCAN2, CORT, CRYGB, MMP17, MAP4, ASPHD1, APBA1, SREBF2

Gene set: TRIB3 knockdown 96h HA1E
